CPC006 HEPG2 6H-manumycin a-9.08
Homo sapiens, Enrichr library LINCS L1000 Chem Pert

Set type: genes differentially expressed after treatment with a drug or compound
Resource: https://clue.io/

Up-regulated or higher (45):
AASS, ABI2, ADGRE5, ADRB3, ALG8, ATXN1, C11orf71, CCDC59, CEP104, CHRNG, CLEC16A, CNOT6, CRIPT, CYLD, DICER1, DYSF, EAF2, ELF5, ERBB3, EXT1, GCLC, GPD2, HSP90B1, HSPH1, ITGA7,
LARP1, MAP2K2, MELK, NCR3, NR2E3, NR4A3, OR10J1, PHGDH, PRCP, PRPF18, PTMA, PVALB, PVR, SASH3, STX1A, TJAP1, ZNF821, ZWILCH, ZXDB, ZXDC

Down-regulated or lower (33):
CDX1, CAPG, CACYBP, PLEKHH3, RRN3, DNASE2, EYA2, ENOPH1, DPYSL4, FOXG1, SKP1, ARHGEF17, PPAT, ALDOB, HAX1, CCDC40, CTNNA1, NPR2, CLDN7, CCDC33, NPAT, LHX1, NPM1, CNTLN, NAXD,
ADGRV1, LDOC1, DCP1A, ENDOU, KCNH4, CNTNAP1, ARHGAP25, GMNN
